GPBAR1 knockdown 96h HCC515
Homo sapiens, Enrichr library L1000 Kinase and GPCR Perturbations

Set type: genes differentially expressed after knockdown, knockout, mutation or overexpression of the named gene
Resource: https://clue.io/

Up-regulated or higher (300):
AAMP, ABCA11P, ACSBG1, ACSL4, ADARB2, ADGRB1, ADGRV1, ADRA1A, ADRA2C, AFAP1, AGAP2, AGXT, ANKS1B, AP4S1, APC2, ARFIP1, ARL3, ART1, ASCL2, ASIC2, ATG10, AVPR1A, BCAT2, BEGAIN, BLCAP,
BRF1, C22orf31, CALD1, CAPZB, CBLB, CBY1, CCDC181, CCDC92, CDO1, CEP152, CHAT, CHRD, CLBA1, CLN8, CMKLR1, CMKLR2, CNNM1, COL1A1, COL8A1, COPS2, COQ7, CRHR1, CSDC2, CSRP2, CTBP2,
DAZL, DCTN6, DESI2, DGCR11, DGKQ, DHODH, DLGAP1, DUS2, DYNC2I1, E2F5, EBF2, ELAC1, ELSPBP1, EPB41L5, EPHA1, EPN2, EPPIN, EPYC, ETV3, EXOC7, FAM224A, FDFT1, FGF18, FHIT, FKBP4,
FLJ20712, FLRT1, FN3K, FOXD3, FRMD4B, FRY, FSCN2, FSHB, FZD8, GABRA5, GAMT, GDNF, GDPD5, GHITM, GID4, GIPR, GJA8, GLP2R, GNA11, GPC1, GPR173, GPR4, GPRASP3, GREB1, GRTP1,
H3-4, H3C8, H4C7, HEATR6, HES2, HLA-DRB4, HMGB3P1, HMGCL, HPS6, HRAS, HRH2, HSD17B7, HTR7P1, HUNK, IBTK, ID2B, IDUA, IGF2-AS, IGH, IGLV6-57, IK, IL12RB1, IMPA1, INPPL1, INTS11,
ITFG2, JAK3, KCNK13, KIAA0087, KIAA1661, KIF25-AS1, KLF17P1, KLRC4, KRT75, LAMC3, LAMP1, LARGE1, LBX1, LDLRAD4, LILRA5, LIMS2, LOC100127886, LRRC23, LRRC3, LY6G6E, MAEA, MAGED2, MAGI2, MAPK4, MARK2,
MARK4, MC3R, MEAK7, MED9, MEOX1, MERTK, MEX3D, MIA2, MIPEP, MMP17, MNS1, MPDZ, MTUS2, MYH2, MYT1, NBEAL2, NDST1, NEU2, NFRKB, NIPSNAP1, NLGN4Y, NME5, NPHP1, NR2F6, NR5A1,
OR3A3, PARD6B, PAWR, PCDHB17P, PCDHGA3, PCSK6, PDC, PDGFRA, PGS1, PIP5K1C, PKD1, PKD1P1, PKIA, PKN2, PLA2G10, PLCE1, PLPPR1, PNPLA3, POLL, POMC, PPARA, PPP2R2B, PRKAB2, PRPF18, PRPF38B,
PRPS1, PSEN1, PSEN2, PSMA6, PYGO1, QTRT1, R3HCC1L, RANBP17, RAPSN, RECQL4, RERGL, RGS11, RGS12, RGS14, RHBDL1, RNF44, RPGRIP1, RPL13, RPL21, RPL30, RPL37, RPS12, SARDH, SBSPON, SCRN1,
SELENOF, SETDB1, SH2D1A, SH3GL2, SHC3, SHMT1, SKP1, SLC18A3, SLC25A17, SLC7A2, SLC9A3, SMAD4, SNX1, SNX29, SOD2, SOX1, SPA17, SPAG11A, SPAG11B, SPIDR, SPRYD7, ST8SIA4, SUMO2, TAF4, TBC1D22B,
TBCA, TBR1, TCIRG1, TESK2, TFDP3, TGFB3, THYN1, TIPRL, TKT, TMEM156, TNK2, TNNI3K, TNRC6B, TNXB, TPM2, TRDN, TRMT44, TRPC4, TUB, TUBB2B, TUBB6, TUFT1, UBE2K, UBE4B, UBQLN4,
UEVLD, UQCRC2, VENTX, VPS39, WASF2, WFDC8, WNT1, XIAP, XPNPEP3, YY2, ZC2HC1A, ZNF124, ZNF205-AS1, ZNF208, ZNF234, ZNF277, ZNF391, ZNF44, ZNF484, ZNF613, ZNF696, ZNF778, ZNRF4, ZSCAN16, ZSCAN2

Down-regulated or lower (300):
ABCB1, ABCD4, ABI2, ABL1, ACACA, AGFG1, AKR1A1, ANAPC13, ANXA2, AOC2, AP1B1, ARAF, ARHGEF1, ARID1A, ASCL3, ASF1A, ASIC3, ASTN1, ATAD2B, ATF5, ATG3, BBLN, BCL2L14, BCL9, BMP8B,
BNIP1, BOLA1, BTG3, C1orf216, CACNA1A, CAPN2, CARD10, CASC3, CASR, CBL, CCSER2, CD101, CD44, CDR2, CFAP70, CHCHD3, CHP2, CIB2, CLN6, CLPTM1, CNOT1, CNTNAP1, COX10, CRYGC, CSF2,
CSK, CSRP1, CTC1, CUL4B, DCAF1, DDX49, DENND4B, DESI1, DICER1, DNASE1L1, DPY19L1P1, DSN1, DUSP14, E2F1, EIF1, EIF4G2, ELMO2, ENTREP3, EPM2A, ERC2, EXT2, F2RL3, FAT4, FBLN2, FCHSD2,
FGF1, FGF13, FHOD1, FIBP, FKBP15, FNBP4, FOXN3-AS2, FRK, GABPB1, GABRG3, GATA3, GCK, GFI1B, GNAQ, GNB5, GOLGA6A, GORASP2, GPN2, GPR39, GRM6, GTF3C3, GTPBP3, GUCY2C, HAS2, HAUS5,
HHIPL2, HIVEP1, HJURP, HLA-DMA, HNRNPUL1, HOMER2, HPF1, HTR1D, IARS1, IDS, IKBKE, IKBKG, INCENP, INPP1, IPPK, ITGA10, ITK, KCNC2, KIF21B, KIR2DL1, KRTAP5-9, KXD1, LHX5, LIMA1, LINC00472,
LIPC, LMNB2, LNPEP, LOC100129250, LOC100507009, LOC282997, LOC646934, LOC730227, LRP10, LRRC20, LRRC36, LRRC37BP1, LRRC8E, LY9, LYZL6, LZTS1, MAMLD1, MAP3K14, MAP3K5, MAP3K6, MAPK13, MB, METTL1, MGAT4A, MIA3,
MOK, MORC3, MRPS18B, MRPS34, MTNR1B, MVP, MYBBP1A, MYBL2, MYH9, MYOT, MYOZ1, NAV3, NCBP1, NCOA6, NDFIP1, NEUROD4, NFYA, NOL8, NOX1, NRAS, OR12D2, OR2H1, OR5I1, OR7E19P, OR7E24,
ORC2, PACSIN3, PARP6, PART1, PAXBP1, PEX7, PGAM2, PHF1, PHLDA1, PI4KB, PIGT, PIM2, PLAT, PLEKHA8P1, PLPPR2, PNLIP, PODXL, POLD1, POT1, PPM1G, PRKRA, PRRC2A, PSMD14, PTCD2, PTENP1,
PTPN9, PTTG1IP, PYGM, RAPGEFL1, RASL12, RASSF8, RBCK1, RECK, RESF1, RFC2, RFPL3, RHOC, RNF113A, RPL23A, RPL32, RPL7A, RPLP0, RPS10, RPS13, RPS19, RPS4X, RPS6KA4, RRM2, RUBCN, RUSF1,
SAP30, SBF1, SCRG1, SDC1, SEC22A, SERPINB8, SF3B2, SF3B3, SGK2, SH2D3C, SH3BGRL3, SH3BP1, SIPA1L1, SLC10A3, SLC25A20, SLC35F6, SLC35G2, SLC39A8, SLC66A3, SLC6A4, SMAGP, SMARCA2, SMG5, SMOX, SMUG1,
SNRNP40, SOAT2, SORBS2, SOS2, SOX30, SPATA2, SREK1, ST8SIA5, STAM, STARD13, STK25, STX1A, SVIL, TAC3, TAOK3, TBC1D10B, TCL6, TEC, TEX264, TGFB1I1, THTPA, TIA1, TIMELESS, TINF2, TMED10,
TMEM212, TNNI1, TPTE, TSC22D4, TSPO, UBIAD1, UBN1, USP11, USP19, UXT, VIL1, WDR77, YIPF1, ZMIZ1, ZNF212, ZNF276, ZNF324, ZNF365, ZNF385D, ZNF45, ZNF460, ZNF507, ZNF574, ZNF592, ZYX
